CRCGN015_HEPG2_48H:F16
Homo sapiens, Harmonizome dataset Carcinogenome Chemical Perturbation Carcinogenicity Signatures

oxymetholone 101.98 um perturbation at 48 h in HEPG2 (Carcinogenome)

Set type: small molecule perturbation
Association: gene-small molecule perturbation associations by differential expression of gene following small molecule perturbation
Measurement: gene expression by L1000 assay

Increased expression (1000):
CFAP69, CELA2B, KLK1, GPR162, REM1, EGF, MSRA, P4HTM, NHERF4, ICAM5, HTR6, MTMR10, ADAM30, FOLR3, NYX, GCG, ZNF467, SLC9A3, HOXC5, KRT83, ARHGAP22, PNMA3, CRYBA4, PRRG2, PIK3R5,
GPR176, MRM1, GPR132, SEMA7A, KCNA1, HSD17B1, EMX1, OR10J1, ARPIN-AP3S2, SEC14L5, CNGA1, SLC5A2, OPRD1, IL25, HIGD1B, SLC2A4, KCNJ1, FFAR3, ACVRL1, SSTR3, KIAA1614, MOCS1, BEST2, PDE1B, GPR63,
GFRA4, ZFPM2, HPCAL4, UMOD, NPY4R2, PRDM12, OR10H3, CRYBB1, DNAI4, LFNG, TAS2R3, PNLIPRP2, TAAR5, KCNQ4, BMP10, PNLIPRP1, MAPK11, FRMPD4, PRKAR2B, DPF1, INS, VENTX, SLC7A4, BRME1, ZNG1A,
CRYBA2, PARD6A, NEUROG3, RLN2, HSPA2, APOL5, PCDHGA10, GIPR, PRKCG, TREH, CHAC1, KRT32, KLK15, BZW2, DRD5, PLCH2, AIPL1, EFNA2, CFAP45, SLC12A1, CA4, AQP8, GJA5, SLC24A4, JHY,
CCT8L2, DOC2B, SRI, ITGA8, CDH20, TYW2, TAS2R1, MS4A12, PRSS16, GPR15, INSL5, SLC34A1, NPR1, HCN4, NR5A1, PGP, TRHDE, DIPK2B, CLDN8, FGF5, PITX3, NHERF2, NCS1, IFNW1, B3GALT5,
BEX3, GPRC5D, LDOC1, ADGRF1, JMJD4, FUT1, AANAT, PGM5, A4GNT, TLL2, TMEM143, RTL8A, SPEF1, BEGAIN, WRNIP1, ZNF35, SLC15A3, ARMCX4, KCNA10, TULP2, ONECUT1, NR5A2, TLN2, OR3A1, ASIC2,
FAM90A1, GCNT4, B3GALT1, MED9, CCDC71, SIGLEC6, DNAH6, DUSP21, CSDC2, IFT56, PRAMEF13, ADAMTS8, PTPRN, ERBB4, NOVA2, CABP1, RFX1, CHRNA6, FSCN2, PROP1, THRB, KCNH1, GJA9, RDH5, CABP2,
OR3A3, OTOR, APOBR, HHLA1, FUZ, ZNHIT2, PIK3CA, OR11A1, CAPN9, NPHP1, TNFRSF8, CACNG2, AVPR2, CELA2A, USP29, CHST4, WNT6, ETV3, CYP11B2, KLK5, FOXH1, NTNG2, MLLT1, CHRM5, PCDHA10,
PMFBP1, ZNF221, PDE6A, CHD6, DNAI1, TFPT, TMEM8B, MMP23B, DNAH17, SDK2, TAGLN3, LOC128966586, ARMC7, SEPTIN5, TNFAIP8L2-SCNM1, ZNF175, H2AP, PSPN, MOGAT3, PRSS50, CMKLR1, SARM1, ZNF688, AMPD1, GUCA2A,
GUCY2F, SERPINI2, TMEM223, PHEX, CAMK4, TCP10L, HIC1, IL12A, PRDM9, ZNF500, BSN, DNAJB5, MPIG6B, RPS6KA6, MGAM2, STEEP1, CD300C, GUCA2B, RNF186, LILRB5, KCNC4, ENTREP2, RPUSD2, TSNAXIP1, PDHA2,
RYR2, TFDP2, CDC50B, TRPC6, KISS1, NTSR1, MYF5, OR7A10, ETV2, DOC2A, CACNG3, TP73, FRMD1, NALF1, KCNJ5, CTRC, CLBA1, ZNF835, CRYGB, TULP1, TLR3, S1PR5, SPATA7, CLDN14, DRD2,
TBX4, RAPGEF3, GUCY2D, KCTD12, NEK11, CRELD2, PCDHGA11, STIMATE, NXPH3, ALLC, CCDC177, DRD1, GHRH, DOT1L, CACNA1C, ST7L, PRKCE, PLEKHH3, RRAS, LYZL6, NFKBIL1, DGKQ, CRX, TEF, OPN1MW3,
RAB43, H4C7, SSTR4, MYH4, NGF, PDYN, HTR1E, KIF26B, WNT2B, PYY, NPBWR2, AP4M1, PFKM, HROB, GPR85, GFRA2, AGTR2, LARP6, E4F1, PDE6B, PHKG2, TUBAL3, GLB1L2, SLC28A3, VPS35L,
EPS8L1, GPRIN2, TSKS, POU6F2, CACNA1E, CA7, PITPNM3, TEX13A, CSN1S1, NXPE4, PCDHB8, MOB3B, DYRK1B, INSL6, EFNB3, NACAD, PTGIR, GFM1, GRIK4, DNAJC17, LIN7B, IL12RB1, CHD9NB, KCNB2, PTGER1,
MROH7, SLC18A3, GUCY1B1, ARL4D, PRR36, UCP1, CACNA1B, NIT1, PRDM11, PPIL6, MLNR, CCDC33, SLC22A2, GNA15, TRPC4, HOXB8, PAIP2B, TAB1, SYP, CCDC9, AK5, TBX2, GNAT1, CCDC134, IFT140,
NMBR, ACR, RBPJL, EPHB1, MMP2, NME5, CAMK1D, VAV1, TMPRSS6, GHSR, CLPS, EXOC6B, NKX2-5, TTYH1, TRAPPC14, RIMS3, SIGLEC8, ZBTB3, LGALS13, GRM5, ETFDH, AJAP1, PRKG1, GJA3, ACE,
SLC9A2, CINP, ATP2B3, FEZF2, CAB39L, COPS6, COLEC10, OR2J3, KCND1, TNFRSF13B, COL19A1, CDH9, CRYM, FABP2, IQSEC2, LDAF1, PPP1R13B, ADRA1B, TDRKH, CELA3B, GRM3, TNFSF8, CNPY4, BTBD8, SCN2A,
CLXN, RARG, PTPN7, TRNAU1AP, OR1G1, PRMT8, CALCR, IFT27, GK2, SPATA6L, ZNF343, MSI1, INA, NXPH4, RAPGEF1, TRPV5, KRTAP2-3, CACNB3, LINC02210-CRHR1, GNAT2, NXF3, IL23A, CCDC40, GPR173, ASIC4,
HABP2, GHRHR, SLIT3, HOMER3, MCHR1, RAD51B, ADAM11, ATP8B3, CIBAR1, SLC22A8, EML1, MRLN, KCNE1, SHC3, TPBG, PKDREJ, SV2A, DEFA4, HTR3B, FAABTP, ZPBP, PRSS22, BAIAP3, GPR6, HOXD13,
IL1RAPL2, INSRR, CHRM2, ALX3, POMC, SSBP2, BEX4, DHRS9, TRIM11, GPR31, TAS2R13, AP3M2, SSTR2, HAND2, ARHGAP44, ELOA2, NRDE2, EMILIN2, P2RX3, ABL2, HUNK, PCDHA9, ATOH1, ZNF350, OR2W1,
ANO2, IQSEC3, SHANK1, ASCL3, ZNF589, CSRNP3, GNG13, GPR68, GPRIN1, TCEAL9, CCNP, HHLA2, PCDHGA9, COQ8B, LRRC19, SCNN1D, ZNF557, POU3F4, XCR1, TMEM40, MCTP1, RNASE12, GALNT8, TERT, CEP15,
LTC4S, OR1A2, IL22, KIF24, SPHK2, CCDC87, CFAP46, SNCG, ARMCX5-GPRASP2, FSHR, PADI2, ADGRB2, EPN3, PRLH, LDHB, ACVR2B, GP9, PGAP4, ZNF155, FGF3, PRDM16, PDE9A, CNOT3, CCL7, SLC22A13,
MYO15A, IAPP, CD200R1, GRIK3, SAMD14, PHF13, VSX1, NPVF, CTRL, CEBPD, RPL39L, CCDC169-SOHLH2, UGT1A8, CALY, ABCA4, SLC6A5, DAO, TLX2, CALHM2, ANKRD37, KRT35, PLSCR2, GAGE1, TUSC3, PDZD7,
C5AR2, VIPR1, BBS9, NOTCH4, CFAP43, IFT54, TNNT1, SLC1A7, PDCD1LG2, WNT7A, SLCO3A1, DYNC2H1, PTP4A3, CRYGA, OCM2, IL1B, PPP1R16B, GRIN2B, RUSC2, VWA7, OR2F2, BRSK2, FOXB1, TBX6, EFNA5,
SPEG, EPX, TEX15, AGAP2, SHOX, VTCN1, ANKS1B, HSD3B2, PLA2G2F, PSORS1C1, KCNK5, GABRB2, CASS4, CD22, KCNJ4, MSH4, ATRNL1, SCN10A, MMP27, PAQR5, NTN3, CACNA1F, NDST1, OR12D3, JPH3,
CCDC102B, LBX1, MUC1, ADIRF, OAZ3, MROH9, UPK1A, RGS11, TACR2, HSFX2, GRK4, SYN1, PCDHA3, SH2D3C, FGF23, OR3A2, TCF21, ZNF225, USH2A, ZIM3, PAPOLB, CDH22, SEC14L4, RNF17, BCORL1,
HESX1, PCDHGA1, GAS6, SH3BP5, SLC8A2, POU3F3, MAGEC3, CYP2A13, ZNF415, FCER1A, MYOZ3, CLCA4, KRT3, MMRN2, ADRA1A, CUZD1, LRTM1, UNC5C, BFSP2, CRHR2, THSD4, KIF25, ADRA2B, MSR1, PHYHIP,
SERPINB10, CHRNB4, OR10H2, KLHL3, SOX1, PAPSS2, LRRC32, DNALI1, ARHGEF15, TRPV6, GBX1, ROBO3, GBX2, SLC4A3, WDR91, STYK1, KIAA0319, MYBPH, PGK2, CLDN7, ZNF613, SCN4A, LRRC49, ARHGEF9, LHX3,
FOXD3, NR1H2, EHD2, SLC13A4, VWA5A, ADCYAP1R1, CHRNG, OR1D4, ADAM29, FLT4, KCNIP2, OR2H1, NFATC4, SPATA17, PTGDR2, FNDC8, S1PR2, ANKRD2, CD300A, ZNF157, MEAK7, GABRA4, ATP11B, MUC2, HRH4,
GPR27, INHA, MC3R, MAPRE3, AIFM2, VPS50, OR1E1, EFHC2, NTSR2, FAAP20, MYCT1, POU1F1, LOC102725023, GUCA1B, CUBN, DRP2, DUSP28, DGKI, GJA8, SPINT4, TTC23, NDUFAF5, PRH1-TAS2R14, CELA3A, NMUR1,
CPLANE2, PCLO, PAX4, RERGL, ZG16, OR2C1, TAF5L, ADAMTS7, ASIC3, OTUB1, MUC16, UBQLN3, GDAP2, GLRA1, CPA1, CAPN11, GRM7, DRC11, KMT2D, KLK8, CNKSR2, FABP6, SEPTIN4, GPC5, PTPRR,
NCR1, PBOV1, SORCS3, NEU2, SACK1E, NEUROG2, IMPG1, CLEC10A, ELL, SIGLEC9, ZNF80, PRRG3, DMPK, FAM163A, ADCY10, FOXG1, MYO16, PCDHA6, NECAB2, OVOL2, FLNC, BAD, LEFTY1, CDCP1, STXBP5L,
GPR137, CAMK2B, CNTNAP3B, PREX2, KCNQ2, GNG3, ACTN3, IKZF3, MTERF4, FAM153A, SOX18, AMHR2, SOX3, KLK10, ADAM18, XRCC3, SMIM41, PEX11A, THBS3, RASA2, ADRB1, FAM246A, SLC30A4, TBX5, ZIM2,
ACSM1, H3-4, CBR1, ELMO3, ECHDC3, TTC22, ZBTB7C, CAMKV, AMN, TSPAN2, CDK5, PDE6H, SCN8A, SHCBP1L, CLDN17, TNFRSF6B, FCN2, EMX2, CCN5, RHBDF1, DUSP11, SLC18A1, FSHB, OBP2B, EFNB1,
SLC27A6, TFAP2B, ELAVL4, MILR1, VGLL1, FAM131B, HES2, NRIP2, RNF25, RBP3, ARL4C, APBB1, SCRT1, ADAMTSL2, CTBP2, TRIP6, IFNA1, DGKB, PEX5L, HTR1B, P2RY4, GPR25, RFPL1, TAS2R4, FN3K,
SLC13A3, KCNB1, GJB5, MYH15, TBC1D17, CRHBP, KNL1, PAX7, NME8, MTNR1A, KIRREL1, IFT46, DYNC2I1, DDO, MOK, RHBDL1, TPSD1, H2BC11, TREX2, SMPDL3B, DENND2A, MPP2, FKBP6, NTN1, NOS1AP,
CAMK1G, GTPBP10, BDKRB1, ACOT11, HTR2C, CYP17A1, NTRK1, CTAGE1, RUFY1, HS3ST2, EEF1AKMT4-ECE2, RGS14, EDN1, RXFP3, CD86, ZKSCAN4, EPHA7, GNRH2, TEX11, DRC3, KCNK13, GABRB3, CALB1, ST8SIA3, PNMA8A,
RAVER2, SEMA6B, MED22, GLI2, ARHGEF38, OBP2A, TACR3, NOX3, TBCEL, GJA4, TRABD, PLA2R1, MAGEH1, SPMAP2, FHIT, ZNF365, BCAT2, NIPSNAP3B, NPFFR1, GFOD2, GTF2IRD2B, AKAP3, RAD21L1, PRSS23, FOXC2,
IGFBP3, SERPINB2, SCN3B, DNAH9, SALL2, OPN1SW, HCRTR1, ZNF287, TSSK1B, GLP2R, SIRT4, HEYL, HTR1A, CDK3, IRGC, PDE12, CD101, NEURL1, CLDN11, CARD14, ADAM8, TMEM265, CCDC144A, IFNA5, GRAMD1C,
RPL10L, GAD2, ZNF234, EPHA3, CHRNA4, GABRQ, TMEM231, UBE2L6, DTX2, ZNF324, P2RX2, CCDC181, GP6, GPR32, E2F2, TAS2R16, CDY1, ADTRP, DPYD, TNFRSF11B, PNLIP, TM6SF1, HSPB3, SLC22A14, GPR21

Decreased expression (1000):
RPS4Y1, ANXA5, ALDH1A1, RHOB, PLIN2, GDF15, S100P, SKIC2, ETFB, FBXO7, CEBPA, APOH, LYZ, APOC1, ANKRD10, APOB, APOA2, OXA1L, AHSG, TARBP1, ITIH2, YTHDC1, A2M, MAP4K4, ASPSCR1,
CLTC, RPN2, ORM2, DDX5, ORM1, IGFBP1, EML4, CNDP2, SCAND1, CHPT1, MBNL3, MCM3, APOA1, PPP2R3C, RPS6KA3, SLC17A9, HMGA2, C5, APOC3, SERPINC1, SLC35F2, CHMP4B, AMBP, AGMAT, RBM6,
SEC23A, ANKRD17, TFB1M, AKT1, GPC3, PCBD1, EZH2, CTSH, NCOA4, VAT1, TRAM2, SERPIND1, IBTK, ZDHHC6, HLF, PPM1D, UBP1, CD320, CEBPZ, SEC31A, PARP4, RAB4A, LYSET, ABCC2, PRPSAP1,
VDAC1, PLOD1, PYCR1, BLVRA, IGF2R, ASCC3, SRP54, SESN1, SPHK1, BIRC2, MEX3C, SH3BP4, NIPSNAP1, TBC1D4, CEMIP2, ABCB6, RBP4, CDK4, YME1L1, VIL1, COMMD3-BMI1, FTL, P4HB, SLC39A6, PRPF39,
PECR, ARGLU1, NNT, ID2, CHIC2, HPD, IQGAP2, PROM1, HSD17B11, NR0B2, KIF5B, PROS1, REV3L, RNASE7, CAPN7, CORO1C, SLC43A1, CTSA, COL9A3, GMDS, RSAD1, ABCE1, PNN, APOE, IGF2,
PRKAR1A, RBM39, LBR, SEC16A, PYGL, TAF11, MTTP, FGG, RPL36AL, ZBTB35, POLA1, STAM, NFIL3, NISCH, TPX2, TLE1, NPR2, NDRG3, ANP32B, MGST2, TMEM123, TCERG1, HSPA5, PPP2CA, MCUR1,
PEBP1, NCOA3, GCSH, WDR43, CMC2, SAA4, NCK2, FOXRED2, DENR, SSUH2, B2M, ATP5PD, UQCC1, RNMT, IL2RG, LASP1, POP5, CMPK1, AAR2, PIK3R4, USP8, AKIRIN1, PM20D1, GRSF1, ACIN1,
CASC3, CRLF1, CPB2, MAP4K3, IST1, PUM2, SERINC5, SSR1, LRPPRC, RNASE4, SERPINF1, TMEM135, ATP7B, SLC19A2, ASXL1, ODAM, GOLGA4, NELFCD, HNRNPDL, TXNDC5, EHBP1, RAB5IF, GOLGA6L9, CASP7, SREK1,
STAMBP, CSE1L, ZBTB11, RANBP2, A1CF, GOLGA8A, DNMT3B, IDH1, TBCA, CSK, HLA-A, STK25, CNNM3, ACSS3, BCLAF1, SLC38A10, CLOCK, SCFD1, MTPAP, SEH1L, ENOPH1, C4BPB, SULT1A2, LYRM1, PGC,
SIAH2, EIF1AY, SLC16A6, PRCP, STAU1, MRPL19, TIMM13, PSMG1, ZNF518A, PRMT5, GALE, GAA, CLPX, IDI1, GCH1, MRPS2, ASGR2, UQCR10, WDR33, KIF20A, ARFGEF2, BST2, SPG11, ARL5A, PRDX1,
ALDH18A1, TENT5A, UNKL, RNF220, ZNF556, RPS27L, GMPPA, SRSF2, HACD3, ZHX2, FBF1, SOAT2, PTCD3, SEC24A, NPIPB5, CYP1A1, YIF1A, MAPK1IP1L, MICU2, RETREG3, BZW1, NCOA6, MED17, CDPF1, MED24,
ASGR1, ZMYND11, ARHGAP12, FNBP4, RBM14-RBM4, JMJD1C, USP6NL, PHKB, BTN3A2, LARS1, DDX3Y, PIPOX, ALG8, SCAF8, HDAC1, ZNF761, TIA1, HERPUD1, TMEM131, TRPC4AP, HACD2, SLC41A3, GDI2, NEDD8, GOLPH3,
TMX1, TM9SF2, FKBP3, KDM5D, FGA, ABCG5, ATMIN, APOM, F7, ASAP1, DHRS2, AFG3L2, GLT8D1, SNX5, YRDC, RNF114, NQO2, RPP38, GOLGA3, SRSF3, STOM, ISCU, DDX46, CRYZ, MAP3K4,
BLMH, NHERF1, DUS1L, TGFBR2, IDE, OS9, CCL20, BICD2, CCNA2, YTHDF1, SUB1, CNPY2, EIF5B, ARFGAP1, SMG8, F5, MAGED1, LUC7L3, AIMP1, UBE4B, EIF4E, DPM1, JPT1, GALNT1, PCMTD2,
SIGMAR1, PARN, CD99, CRY1, IPO4, TMEM267, TRIM26, HEATR3, DHX29, PPM1H, KDM3A, LARP4, AKR1D1, NOLC1, TESC, MARCHF7, ERP29, PIEZO2, CHKA, SUPT16H, NUP43, CLCN5, SMC5, MSX1, RPS6KB1,
CCDC59, ZMPSTE24, PCYT2, HNRNPD, OSBPL9, PCNA, SERPINA7, UCKL1, ELOVL2, NUBPL, UTP20, RBBP6, RANBP9, MRPL12, FGB, DUSP9, ZNF266, SMIM10L1, ABCF3, TXLNA, EPB41L2, PSMD12, GNPAT, RBM25, PSMB1,
HNRNPA2B1, SCML1, PMF1-BGLAP, CHSY1, NOL7, PLK1, APPL2, IARS2, ASH2L, SERPINA3, PIGG, FOXN3, SACS, ANG, HADHA, ATP5F1E, SPOP, SBNO1, TUBG1, EDF1, BLTP3B, ZFYVE16, ATAD2, IFI30, SORD,
NT5C, PHLPP1, ACTG1, CFI, PSMD7, SULT2A1, ANP32E, LOC112694756, KRT10, GCN1, SETD5, LOC128125822, CEP43, CDK7, SLC35H1, NOL8, PPP1CA, G3BP1, MARF1, ABCB4, WAC, WAPL, FXN, PSME1, EIF4EBP1,
OTUD3, SKIC3, CDK6, SERPINF2, TASOR2, MATN3, LCAT, SLC22A3, DSN1, P3H1, ACBD3, AGTPBP1, MAGED4B, CDIPT, SMCO4, DDTL, PSPC1, ZMAT3, TRIAP1, YTHDF3, PRP4K, RPS26, DPH2, ZBTB24, CSTF3,
SCRN1, UQCRC2, DHCR7, CYB5R3, CXADR, SAC3D1, HELZ, MNAT1, RPS27, VCP, CPNE1, MAP2K3, ITCH, TMEM185B, ACY1, SH3D19, SNF8, VMP1, MDC1, ESF1, MAPK6, HNRNPH2, UBB, NFKBIA, TOP2A,
AXIN1, ERLIN1, DYNC1H1, TBP, SERBP1, LRP5, ATP6V1G1, ATP1B1, GLB1, MMP24-AS1-EDEM2, NAP1L4, LRRC59, NARS2, TOR1AIP2, COCH, PPP6C, PSME2, GSTA4, LANCL1, UBIAD1, ELL2, MAP1LC3B, SEC13, STX17, MARCKSL1,
FLVCR2, HNMT, MTMR2, ABCA5, ASAH1, CEP85, RPS27A, HDDC2, REV1, BECN1, COPB1, BCAS3, PHB2, TXNDC9, TAF1D, CNRIP1, ASF1A, USP1, ADGRA3, PDZK1, COX15, FER, MRPS27, TGFBI, SCCPDH,
DDB1, CYP27A1, MSL2, RPS13, SIRT7, TRIB1, CPNE2, C3, CD164, ANAPC1, RETSAT, RPL27A, HNRNPR, FIP1L1, AUH, ANAPC5, SNX24, CHD1, LAMB1, SIAH1, RPS6KC1, TMT1A, TM9SF1, GLUL, USF2,
NUP133, CIDEB, MRPL46, YAP1, DAD1, MEMO1, SF3A1, MED13, NUP98, IMPDH2, NCBP3, SEC23IP, KIN, ORC6, HAPSTR1, DKK1, PLAC8, PSMB5, PABPN1, ATG9A, RCBTB1, FASTKD5, SRSF6, CUL4A, HHEX,
PDCD6IP, KANK1, BMS1, SS18L1, CPPED1, GSPT1, ZNF587, POMP, ALG3, ACSL3, ANKRD40, U2SURP, FOXK2, ATP13A1, PTPRG, MTIF2, SPG7, APMAP, INSIG2, SLC35D2, TUBD1, HNRNPK, TLCD3A, CAPNS1, NPLOC4,
IPO7, RTCB, TTC28, POTEF, FRS2, CDR2, KCTD3, EPM2AIP1, THRAP3, PDE3B, COASY, EIF4G1, TRIOBP, CTSB, EIF4B, NECAB3, SMYD2, SLC7A6, SERPINA10, CRTC3, GTF2H5, UAP1L1, NEK9, LGR5, TOP2B,
ZNF189, SFPQ, XPC, LOC127933115, LAMP2, CDCA3, OGFOD1, PHB1, ALG6, ZFR, G3BP2, GRB14, CTR9, MTO1, UBC, MLEC, MUTYH, MED13L, RHOA, PANK2, MPHOSPH10, RELN, SDR39U1, TUG1, WDR11,
XPOT, MCM10, ETV4, SLC37A4, PPP1R11, CSTF1, ZC3H7A, TOMM6, USP7, RASSF1, TGOLN2, GPX2, CNIH1, GGNBP2, GID8, TTC38, MPHOSPH9, FAM53C, MX2, NUP54, CMTM6, CCDC6, EPRS1, GMPR2, GOLGA8F,
MAPK13, URM1, SRPK1, FABP1, JADE1, PSMD3, SEC61B, NEMF, TMEM214, MXRA8, STX16, ZCCHC8, PEPD, PLAGL2, SNRPD3, C1GALT1, PPIG, IMPA2, YWHAB, C2CD5, RSRC2, VPS35, NELFB, FAM168A, ATAD2B,
RBM28, IKZF5, RIOK2, PPFIBP2, ENDOG, LRBA, PIK3C2A, EAPP, PFAS, KPNA3, MATR3, TSR1, QPRT, CMTR1, VOPP1, PJA2, HDLBP, CD96, COX5A, UBA2, RBM15, FARP1, SECISBP2, MBL2, FLNA,
FMR1, ATP6AP2, RTRAF, MAPRE1, THOC2, SPTLC1, LIN7C, MRGBP, SACM1L, UPF2, HSPA9, HSPA4L, GUF1, DIAPH1, CENPC, HNRNPM, GFUS, IARS1, WDR6, CHMP7, CST3, TRH, KPNA2, TMED7, RBM10,
ITIH3, ACSL1, PIP4K2A, SCML2, SKIC8, LSM7, PPID, CPSF6, ECHS1, KARS1, TUBB4B, THUMPD1, NAA35, SF3B1, SRRM1, POLR2B, SRPRB, KRR1, DUSP14, BBS1, DHRS11, KDM1A, MAP4, CENPX, HMG20A,
ABHD3, RMI1, NME2, DONSON, TNFAIP3, SERINC1, ASXL2, DNAJC9, CARMIL1, ERBB3, JARID2, DHFR, PPP1R2, UBA3, VPS4A, BAG1, HNRNPF, MMD, RPL36, TIMM10B, ZNF24, TBCB, ARL6IP1, XYLT2, DYNLRB1,
PMPCA, CCNE1, TAF9, KMT5B, KIF14, UGGT1, DCXR, TSPAN6, MYC, NACC2, VPS52, NONO, SNX10, CAPZB, RAN, CKLF-CMTM1, UPF3A, EIF3I, VCPKMT, NANS, DPM2, RPH3AL, HLA-G, AGO2, MED4,
TBC1D1, USP36, TSPYL1, GPATCH8, SHCBP1, CYTH1, ISCA1, VKORC1, MBIP, SLC27A2, TRIM24, BRIX1, PIR, CAMKMT, ZBED1, THAP12, SRSF9, ROCK2, GJB1, SMC6, NEDD9, TOX3, PLCG1, SNX6, BAG6,
SOBP, ATP5MC1, NPC1, COLGALT1, LGR4, MDN1, WASHC4, RABGGTB, CTDSP1, MCCC2, GCLC, MUL1, C4A, RPRD2, H3-3B, TARS1, TULP4, XPO6, PPP4R3B, TBC1D5, TNFRSF10B, NDUFB1, DHTKD1, CTNNB1, SIRAL2,
GIGYF2, RPS15A, COX6B1, PDSS1, FAM8A1, PHOSPHO2-KLHL23, SCRG1, ABCB1, LAPTM4A, CYBA, KAT7, FCHSD2, EXOSC8, LCMT2, SRRD, ATP5F1A, MEAF6, GK, CEBPG, GALNT2, MTUS1, CRK, RAB7A, HSD17B10, PEX10,
PARP1, NUP210, MPZL1, PCK2, SLC25A46, SPTBN1, RDH11, KLF10, CEP76, FBXL4, CLK4, SGPL1, IRS1, IMPA1, ITPRID2, XPA, MTCH2, MRPS16, TRIP12, PSMA6, ST13, TALDO1, PTGES3, CCT3, LRRC20,
CLNS1A, LRRFIP1, PITRM1, RBM12, ALDH9A1, BIRC5, CBX1, MRS2, ERAP2, MSMO1, KIF1B, COQ2, TACC3, MAK16, KIF3B, TF, YTHDF2, HSPD1, HSP90B1, UQCRH, ENTR1, ANKRD11, MTMR4, ATP5ME, BAG2,
UTP3, CCDC93, PAICS, SLC47A1, SLC38A6, TOMM70, PRKCZ, PHYH, MRPS7, DET1, CALCOCO2, EIF4A3, DDX1, ZNF443, DAZAP1, RBM5, RGN, GNL3, NMD3, EMID1, UBE4A, PITPNB, CHI3L2, PHGDH, DNAJA2
